Set: CPC019 VCAP 6H-BRD-K71303366-10.0
Species: Homo sapiens
Database: Enrichr library LINCS L1000 Chem Pert
Set type: genes differentially expressed after treatment with a drug or compound
Resource: https://clue.io/

Up-regulated or higher (51):
- OLFML2B (olfactomedin like 2B)
- EP400 (E1A binding protein p400)
- AKT1 (AKT serine/threonine kinase 1)
- IGHM (immunoglobulin heavy constant mu)
- APOE (apolipoprotein E)
- NOTCH1 (notch receptor 1)
- ARHGAP35 (Rho GTPase activating protein 35)
- ACTB (actin beta)
- AASS (aminoadipate-semialdehyde synthase)
- DUSP10 (dual specificity phosphatase 10)
- FOXO3 (forkhead box O3)
- ENSA (endosulfine alpha)
- CACTIN (cactin, spliceosome C complex subunit)
- SLC29A1 (solute carrier family 29 member 1 (Augustine blood group))
- GAPDH (glyceraldehyde-3-phosphate dehydrogenase)
- ACAA2 (acetyl-CoA acyltransferase 2)
- CCNH (cyclin H)
- CPNE1 (copine 1)
- CA12 (carbonic anhydrase 12)
- CBFA2T2 (CBFA2/RUNX1 partner transcriptional co-repressor 2)
- DIMT1 (DIM1 rRNA methyltransferase and ribosome maturation factor)
- NMT1 (N-myristoyltransferase 1)
- CALHM2 (calcium homeostasis modulator family member 2)
- GPRASP3 (G protein-coupled receptor associated sorting protein family member 3)
- CHRNA2 (cholinergic receptor nicotinic alpha 2 subunit)
- NPHP4 (nephrocystin 4)
- C6orf120 (chromosome 6 open reading frame 120)
- ADH5 (alcohol dehydrogenase 5 (class III), chi polypeptide)
- CLTA (clathrin light chain A)
- PLSCR2 (phospholipid scramblase 2)
- NUP62 (nucleoporin 62)
- CNOT8 (CCR4-NOT transcription complex subunit 8)
- ASIC2 (acid sensing ion channel subunit 2)
- GPER1 (G protein-coupled estrogen receptor 1)
- CSNK1A1 (casein kinase 1 alpha 1)
- CACYBP (calcyclin binding protein)
- C2orf72 (chromosome 2 open reading frame 72)
- JUN (Jun proto-oncogene, AP-1 transcription factor subunit)
- CRYGC (crystallin gamma C)
- NAXD (NAD(P)HX dehydratase)
- ARHGAP28 (Rho GTPase activating protein 28)
- CETN1 (centrin 1)
- BATF (basic leucine zipper ATF-like transcription factor)
- DSG2 (desmoglein 2)
- SLC2A6 (solute carrier family 2 member 6)
- MNAT1 (MNAT1 component of CDK activating kinase)
- CCL5 (C-C motif chemokine ligand 5)
- ABCA5 (ATP binding cassette subfamily A member 5)
- C5 (complement C5)
- ABCA6 (ATP binding cassette subfamily A member 6)
- C6orf47 (chromosome 6 open reading frame 47)

Down-regulated or lower (18):
ASGR1, ATG12, ATP2B3, BLTP2, BSPRY, CAB39, CACNB2, CHRNG, CMPK1, COX7C, CPNE3, FKBP4, HNRNPH2, ISL1, LMX1B, PTPN21, SHTN1, TUBB6
